Gene list: CPC006 NCIH2073 6H-BRD-K43620258-80.0
Species: Homo sapiens
Database: Enrichr library LINCS L1000 Chem Pert
Set type: genes differentially expressed after treatment with a drug or compound
Resource: https://clue.io/

Up-regulated or higher (121):
AAGAB, ADH5, ADSL, AFF1, AGO2, ALDH7A1, ALG12, ALG8, ANKRD17, ANKRD26, AOX1, APBA1, APOOL, AQP1, ARID5B, ARIH1, ASMTL, ASPN, ATN1, ATP1A1, ATP2B1, ATP2C1, ATP5F1D, ATP6V0A1, ATXN10,
AURKA, BAHCC1, BBX, BCL2, BCR, BMP10, BTF3P11, BUB1, C11orf71, C1orf115, C1orf35, CA14, CAP2, CARD8, CARMIL1, CCDC92, CD244, CEP76, CERS4, CLCNKB, CLDN15, CLDN7, CNPPD1, COPS7A, CPN2,
CTRB2, CWC25, CYP51A1, DEPDC1, DHRS12, DLEC1, DMWD, DTNA, DYRK2, EMC7, ENTPD4, EPOR, ERG, FAM149B1, FAM234B, GATA3, GLUL, GNAI2, GPATCH1, GPR22, GUCY1B1, GUF1, HACD3, HAVCR1, HDAC6,
HEMK1, HRC, HSD17B11, HTR5A, INF2, ING1, ITGA5, KIF18B, KRT31, LEPR, NOS3, NPY, NRF1, NT5DC2, NUDT21, OCM2, OGFRL1, PCLAF, PHKB, PIN1P1, PPFIBP2, PPP1CA, PPP2R5D, PRCP, RAP1GAP,
RB1, RNGTT, SFN, SH3BP5, SLC14A2, SLC5A6, SND1-IT1, SRCAP, TAF4, TBC1D1, TCERG1, TM4SF1, TRIM13, UBE2C, UBQLN2, XBP1, ZKSCAN5, ZNF355P, ZNF821, ZNF83, ZNF862

Down-regulated or lower (105):
- RFX1 (regulatory factor X1)
- ABCG1 (ATP binding cassette subfamily G member 1)
- RFPL2 (ret finger protein like 2)
- CAMK2B (calcium/calmodulin dependent protein kinase II beta)
- NALF2 (NALCN channel auxiliary factor 2)
- CORO1A (coronin 1A)
- ZPBP (zona pellucida binding protein)
- ALDH9A1 (aldehyde dehydrogenase 9 family member A1)
- ANKRD36BP2 (ankyrin repeat domain 36B pseudogene 2)
- PPP1R13L (protein phosphatase 1 regulatory subunit 13 like)
- ZSCAN12 (zinc finger and SCAN domain containing 12)
- ZRSR2 (zinc finger CCCH-type, RNA binding motif and serine/arginine rich 2)
- ABCC8 (ATP binding cassette subfamily C member 8)
- FBXW4P1 (F-box and WD repeat domain containing 4 pseudogene 1)
- PLSCR2 (phospholipid scramblase 2)
- MELK (maternal embryonic leucine zipper kinase)
- MFNG (MFNG O-fucosylpeptide 3-beta-N-acetylglucosaminyltransferase)
- BNC2 (basonuclin zinc finger protein 2)
- TUBB6 (tubulin beta 6 class V)
- CD63 (CD63 molecule)
- SRGN (serglycin)
- DUSP4 (dual specificity phosphatase 4)
- ZNRF4 (zinc and ring finger 4)
- SNHG20 (small nucleolar RNA host gene 20)
- RITA1 (RBPJ interacting and tubulin associated 1)
- PLEKHH3 (pleckstrin homology, MyTH4 and FERM domain containing H3)
- PTGS1 (prostaglandin-endoperoxide synthase 1)
- PLA2G4A (phospholipase A2 group IVA)
- PTPN13 (protein tyrosine phosphatase non-receptor type 13)
- HSPH1 (heat shock protein family H (Hsp110) member 1)
- POLR1HASP (POLR1H antisense, pseudogene)
- DEGS1 (delta 4-desaturase, sphingolipid 1)
- ZYX (zyxin)
- ZSCAN16 (zinc finger and SCAN domain containing 16)
- ABCC6 (ATP binding cassette subfamily C member 6)
- NRAS (NRAS proto-oncogene, GTPase)
- POP4 (POP4 ribonuclease P/MRP subunit)
- ZP2 (zona pellucida glycoprotein 2)
- ISG20L2 (interferon stimulated exonuclease gene 20 like 2)
- ANKLE2 (ankyrin repeat and LEM domain containing 2)
- USP14 (ubiquitin specific peptidase 14)
- PPIG (peptidylprolyl isomerase G)
- AVEN (apoptosis and caspase activation inhibitor)
- ADCK2 (aarF domain containing kinase 2)
- PLXNA1 (plexin A1)
- DRAM1 (DNA damage regulated autophagy modulator 1)
- HROB (homologous recombination factor with OB-fold)
- DAXX (death domain associated protein)
- OXCT1 (3-oxoacid CoA-transferase 1)
- TMEM109 (transmembrane protein 109)
- API5 (apoptosis inhibitor 5)
- ZDHHC6 (zDHHC palmitoyltransferase 6)
- HELZ (helicase with zinc finger)
- B3GALT1 (beta-1,3-galactosyltransferase 1)
- PHGDH (phosphoglycerate dehydrogenase)
- ARF6 (ARF GTPase 6)
- COPB2 (coat protein complex I subunit beta 2)
- ASGR1 (asialoglycoprotein receptor 1)
- DDX27 (DEAD-box helicase 27)
- CLEC1B (C-type lectin domain family 1 member B)
- STAT5B (signal transducer and activator of transcription 5B)
- FLAD1 (flavin adenine dinucleotide synthetase 1)
- IGHM (immunoglobulin heavy constant mu)
- TMEM267 (transmembrane protein 267)
- EGFR (epidermal growth factor receptor)
- ATP5MJ (ATP synthase membrane subunit j)
- GFI1B (growth factor independent 1B transcriptional repressor)
- ESRRA (estrogen related receptor alpha)
- CTTN (cortactin)
- ZNF84 (zinc finger protein 84)
- ZNF93 (zinc finger protein 93)
- AMZ2 (archaelysin family metallopeptidase 2)
- BCL6 (BCL6 transcription repressor)
- ASB1 (ankyrin repeat and SOCS box containing 1)
- AHSA1 (activator of HSP90 ATPase activity 1)
- SERPINB3 (serpin family B member 3)
- ADAMTS2 (ADAM metallopeptidase with thrombospondin type 1 motif 2)
- CCND3 (cyclin D3)
- CASP3 (caspase 3)
- ASGR2 (asialoglycoprotein receptor 2)
- DHRS2 (dehydrogenase/reductase 2)
- CNNM3 (cyclin and CBS domain divalent metal cation transport mediator 3)
- COG7 (component of oligomeric golgi complex 7)
- DUSP3 (dual specificity phosphatase 3)
- GRM1 (glutamate metabotropic receptor 1)
- ALDOA (aldolase, fructose-bisphosphate A)
- ZNHIT1 (zinc finger HIT-type containing 1)
- CD68 (CD68 molecule)
- ERN1 (endoplasmic reticulum to nucleus signaling 1)
- WDR26 (WD repeat domain 26)
- ZNF586 (zinc finger protein 586)
- SPINK2 (serine peptidase inhibitor Kazal type 2)
- SRPK3 (SRSF protein kinase 3)
- ZZEF1 (zinc finger ZZ-type and EF-hand domain containing 1)
- CTDP1 (CTD phosphatase 1)
- AMIGO2 (adhesion molecule with Ig like domain 2)
- FCAR (Fc alpha receptor)
- EML3 (EMAP like 3)
- ADAM18 (ADAM metallopeptidase domain 18)
- SKP1 (S-phase kinase associated protein 1)
- SLC29A1 (solute carrier family 29 member 1 (Augustine blood group))
- FKBP4 (FKBP prolyl isomerase 4)
- CACNB1 (calcium voltage-gated channel auxiliary subunit beta 1)
- ESS2 (ess-2 spliceosome associated protein)
- PSMC6 (proteasome 26S subunit, ATPase 6)
